Gene set: CPC014 A375 6H-BRD-K52911425-10.0
Species: Homo sapiens
Database: Enrichr library LINCS L1000 Chem Pert
Set type: genes differentially expressed after treatment with a drug or compound
Resource: https://clue.io/

Up-regulated or higher (21):
- ALDOB (aldolase, fructose-bisphosphate B)
- APOC4 (apolipoprotein C4)
- ASGR2 (asialoglycoprotein receptor 2)
- ATXN2L (ataxin 2 like)
- B9D2 (B9 domain containing 2)
- BRCA2 (BRCA2 DNA repair associated)
- CA14 (carbonic anhydrase 14)
- CACYBP (calcyclin binding protein)
- CLTB (clathrin light chain B)
- CNTN2 (contactin 2)
- DPYD (dihydropyrimidine dehydrogenase)
- DUSP22 (dual specificity phosphatase 22)
- HACD3 (3-hydroxyacyl-CoA dehydratase 3)
- HK1 (hexokinase 1)
- KRT10 (keratin 10)
- LILRB3 (leukocyte immunoglobulin like receptor B3)
- PSMA7 (proteasome 20S subunit alpha 7)
- PTPN22 (protein tyrosine phosphatase non-receptor type 22)
- RBM6 (RNA binding motif protein 6)
- SHB (SH2 domain containing adaptor protein B)
- VPS26C (VPS26 endosomal protein sorting factor C)

Down-regulated or lower (32):
EED, ITGA2, ADH5, JMJD7, IGHM, GRM8, SNHG20, AGPAT5, CDHR1, ALDOB, KLHL21, MELK, CD93, ABCA1, SMC4, BTD, ZNF586, DNMT1, CPA2, FAM86B1, PNOC, IFNA14, ABAT, ABCC6, TDRD3,
CPNE3, CILP, RRN3, AMZ2, FTSJ1, CD320, HSPH1
